Organism: Homo sapiens
Source: CM4AI KOLF21J CRISPRi Gene Perturbation Atlas, Harmonizome

Up-regulated genes (276):
AADACL3, ABCA9, ABCC3, ABCG8, ACCS, ACE, ACP7, ACSS1, ADAM12, ADAM8, ADAP2, ADGRG2, ADIRF, AGR2, AJM1, AKR1D1, ANGPT4, ANO3, ASAH2, ATAD3C, ATP13A4, ATP2A1, ATP5ME, B3GALT2, BBS12,
BEAN1, BSX, C15orf40, C19orf85, C1orf53, C1QTNF12, C4orf33, C5, C7orf57, CADM3, CARD18, CATSPER4, CCDC198, CCDC33, CCDC73, CCR3, CD38, CD48, CD68, CDC20B, CDH13, CER1, CFAP144, CFAP52, CFAP54,
CIMIP4, CNGB1, CNRIP1, COL9A3, COMMD3, CRYBA1, CSMD3, CSPG4, CTRC, DCTN4, DDTL, DEUP1, DIRAS2, DKK2, DNAH2, DNAI1, DOCK1, ECI2, ECSCR, EFCAB9, EIF5AL1, ENPP6, EPHA5, EPPIN, FAM117A,
FAM135A, FAM167B, FAM180A, FAM186A, FBLN5, FGF21, FGFR3, FIMP1, FOSB, FOXA2, FOXP2, FOXS1, FRMPD2, FSD2, FUBP1, G0S2, GANC, GATA6, GDPD3, GFRAL, GLUD2, GNAQ, GPR87, GPX2, GSC2,
GSTT4, GTSF1, H3-5, H3-7, H4C11, HCLS1, HEATR9, HPGD, HPX, HSD11B1, HSD17B2, HSPB1, HTR3E, HTRA2, IL11, IL18, IL23R, IL37, ILDR2, INHBC, INHBE, INSL6, IQCJ, ITGAM, ITGB1BP2,
ITIH2, JPH2, KCNB1, KCNH1, KCNH4, KCNRG, KIF4B, KLK8, KNG1, LAMP3, LCNL1, LEKR1, LMO1, LOC124902436, LOC124903233, LOXL4, LRRC19, LRRC63, LY6G5B, MAGEA12, MCM9, MFSD6L, MIER2, MMP3, MPO,
MRO, MSX1, MYH15, MYO15A, NALF1, NAT2, NOD2, NPIPA6, NR1D1, ONECUT2, OOSP1, OR2A5, OR52P1, OVCH2, OXER1, PAPOLB, PARVG, PATL2, PAX3, PCDH8, PCDHGA4, PCDHGA9, PCDHGC3, PCSK1N, PCSK4,
PEAK3, PENK, PGLYRP1, PLA2G10, PLA2G2A, PLA2G4D, PLSCR2, POU2F3, PPP1R17, PPP1R37, PRCD, PRDM6, PROSER2, PRR12, PRR35, PSD4, PTGES3L, PTGR3, PURG, RABGGTA, RAD50, RAG1, RAG2, RAMACL, RASA4B,
RBM44, REXO2, RGL4, RPS6KB2, RSAD2, RUFY4, RUMY2, RXRA, SACK1A, SAXO5, SBF2, SDR42E2, SEL1L2, SHE, SLC14A1, SLC16A11, SLC22A1, SLC35D3, SLC35G5, SLC51B, SMIM47, SMLR1, SMTNL2, SP6, SPHKAP,
SPMIP2, STBD1, STING1, STK31, STPG4, SULT2B1, SYNPO, TAMALIN, TAMM41, TBC1D26, TBC1D3I, TDRD6, TDRD7, TEDC1, TENM4, TEX264, THTPA, TIMM13, TLR5, TMEM179, TMEM217, TMEM229B, TMEM255B, TMIGD3, TNFRSF4,
TNFRSF9, TNN, TNNI3K, TNS4, TOMM70, TOX2, TP53INP2, TPH1, TPTE2, TRABD2A, TRAM1L1, TRHR, TSPAN1, UBE2QL1, UBR5, UPB1, UTS2R, VSTM2B, WDFY2, WDR38, WT1, ZCWPW1, ZFYVE21, ZKSCAN1, ZNF610,
ZNRF1

Silenced gene: POLR1H
